Organism: Homo sapiens
Source: Harmonizome dataset LINCS L1000 CMAP Chemical Perturbation Consensus Signatures
Set type: small molecule perturbation
Association: gene-small molecule associations by differential expression of gene following small molecule perturbation
Measurement: gene expression by L1000 assay

Increased expression (275):
FASTK, SECTM1, GLYR1, DDX23, ERAP2, GPATCH4, NFE2L3, ANKH, DNASE2B, DNAJC7, DUSP6, DDX19A, TEDC2, FADD, UNG, UTP25, EIF2B3, FHOD1, ITGB5, CAVIN1, F2RL3, HSP90B2P, NKIRAS2, KRTAP4-7, STK25,
SSTR1, PDE6C, GLIPR1, OR1G1, NPM3, RHOT2, PDC, TBL3, TELO2, COL19A1, MTMR7, TLL1, FOXL2, ZNF407, ETV1, H3-4, TMEM186, CHRNB3, CCND1, EXT1, EDN3, TMCO6, GTPBP10, BTN3A3, COPS7B,
DHX35, ADAMTS12, RBFOX2, SLC2A4RG, SMR3A, TAS2R8, OTUB1, LMO1, MUC7, PPM1F, H2BC17, AGBL3, DOT1L, MTRF1L, ASB9, RPAP3, TRHDE, RAB9BP1, ZNF674, MANSC1, NMT1, ZC4H2, TOR3A, C1orf216, KIF18B,
CBR1, LINC00939, AZF1, PSMB6, ZNF573, GDNF, RTL8A, CAMK1G, FAM135A, OR12D3, DHX16, AARSD1, PLEKHH3, PRPH2, GTF2H4, MTERF4, PRORP, RAB35, USH2A, MCRS1, IGSF6, SLC15A1, IPO8, MYH4, TNP2,
NHERF2, ANP32A, ASPHD1, RTCB, KIFC1, EHBP1L1, GLRA1, COL13A1, NEUROD1, DUS2, SSX2IP, ZNF391, F2RL2, TRMT2A, METTL13, QTRT2, PAX4, RFPL1, H3C1, KARS1, PSMB8, OR2F1, WDR46, TRAM2, FEZF2,
CTDNEP1, SLC25A22, GPR20, COA1, DHODH, THNSL1, ZNF549, PPEF2, PCDHA9, CLCA3P, HHLA1, BPESC1, PCDHA5, SHANK1, MCPH1, METTL17, TBC1D19, MLN, RAB11A, LRAT, POU2F3, DGKQ, NAT10, CDY1, ASCL2,
OPRM1, STK32B, CLCN2, TROAP, RARS2, TMEM223, DCHS2, TAS2R3, HRH4, GABRA5, ANKRD40CL, WDR82, MRM1, NEU3, GOT2, MSL1, DSN1, KCNH1, ART3, RPAIN, MLNR, SLC25A21, MTMR8, P2RY4, IGF2BP3,
CLDN17, CDK5RAP1, PPP1R3A, FOXM1, COQ9, RORC, ZNF80, NSUN5P1, GALT, SYCE1L, RPS6KA6, SLC25A24, RGL2, COX8A, ADAT1, UBE2L3, ZNF839, TRIM14, EIF2B5, JPH2, DDO, KLHL23, MAP3K12, POP1, RNF121,
MUS81, SMIM2, ADGRB2, XCR1, SMR3B, EMILIN1, SPO11, PCDHA2, ENO3, POLD1, MECR, PDE6H, SH2B1, POGLUT2, KCNC4, HTN3, UBE2L6, IFNA8, WDR77, OCM2, HOXA2, ZNF767P, COPS6, BDNF, ECI2,
PAFAH2, NPRL3, MRPL58, ST3GAL2, SMTN, ILKAP, USP27X, CHCHD3, TTI1, PIMREG, RIC3, MC3R, GUCY2C, SEPTIN2, IFNA6, SDF4, FGF3, SMAD5-AS1, TNPO3, CNKSR2, HARS2, UTP18, HNRNPA0, MAPK7, MOG,
RPUSD2, ZNF702P, CACNA1F, FXYD5, NREP, PACSIN3, ATP1B4, GNG12, ATN1, ETV4, CRHR2, CKAP4, KCNN4, NECAP2, PPP1R37, UMPS, MEX3D, EIF4E2, PITPNM3, SYMPK, FRK, SHC1, RFPL1S, STX1A, ZNF471

Decreased expression (192):
NPC1, ZCWPW1, SORBS1, NFIL3, USP20, ZBTB43, MBNL2, ATP7A, FOSL2, DCAF4, SC5D, HSPA2, SAT1, GAPVD1, PRSS23, CRISPLD2, HEY1, C21orf91, EIF2AK3, CTSH, SLC24A3, BEST1, EGFR, HSPH1, RORA,
LIN7A, TSC1, MYCBP2, EPHA4, ERG28, TRAK2, RAP1B, KLHL21, TSC22D3, ZBTB16, PI3, PER1, NCF4, CELF2, SEL1L, ELL2, NIPBL, RNF6, WIPI1, NEDD4L, ATP6V1G1, TAF1D, RC3H2, SLC37A1, PABPC3,
HSF2, BAMBI, NR4A3, EZR, NR4A1, COBLL1, NR4A2, CYP11B2, PHF7, SLC7A1, HDAC4, HSPA13, SPDEF, PBRM1, SLA, IL18R1, GPR75, PDCL, GPX3, DHCR24, CBLB, TENM3, AGTPBP1, KIF16B, RAB9A,
FAM3C, SYBU, CRYAB, OSGIN1, ST6GALNAC2, RAB14, CCNB1IP1, ARL8B, UBE4A, IRS2, AZI2, HECA, DNAJC3, STOM, H2BC12, JAG1, RUNX1, CASP9, CD55, RB1CC1, CADM1, BBOF1, TPT1, STK3, BLK,
KLHL28, BCL2, SVEP1, COL4A4, SLC35D1, AOX1, GPD1L, FNDC3A, SGPL1, MACO1, TCL1A, CDC37L1, NUP58, TTC39A, NR6A1, NFAT5, FOXN3, FOXO1, VLDLR, AGR2, GATA3, C2CD2, ANOS1, NRIP1, UCHL3,
DYNLL1, HCLS1, IRF9, KLHL24, SEC23B, RAB27A, LHFPL6, CCNG2, SOS1, ASMTL, CHORDC1, SCAMP2, ATF3, UST, RABGAP1, TMF1, HPD, PLPP1, OTUD3, PPM1A, HSD17B7, ATG2A, ZNF443, POLR1D, OSTM1,
PDK3, IFNGR1, PLCG2, AREG, CEP57, RNF38, SLC1A3, SLC35D2, HIGD1A, RGS6, VPS26A, INSIG1, IL33R, MYO5A, PHF11, PIK3R1, CDS2, BAHCC1, MAP3K2, CCP110, ADNP2, CHD1, FOS, TOX4, FZD4,
IZUMO4, LYPD3, SYNGR3, MANF, MARCHF6, CAPN9, GP1BA, RUNDC3B, NUP133, LGALS3, TDRD7, PIGA, DNAJC6, FAM110B, IRGQ, PLEKHM1, KIF1B

Gene list: BRD-K37696710
